Organism: Homo sapiens
Source: Enrichr library LINCS L1000 Chem Pert
Set type: genes differentially expressed after treatment with a drug or compound
Resource: https://clue.io/

Up-regulated or higher (151):
PMP22, COL1A1, H2BC8, COXFA4L2, GCNT1, DUSP14, KLK11, CHI3L1, SOX17, KRT6B, ZNF91, H1-2, C1orf115, HMOX1, CCNA1, EGR3, MYO1D, SCGB1D2, CD52, MAP2K1, DNASE1L3, AUTS2, ENO2, SCGB2A2, MCOLN1,
SELENOP, LYZ, ENC1, SFN, JUP, CLIC5, CXCL3, C1QB, CD48, TEK, ZFP36L2, ARPP19, TCF4, S100A12, PTPRZ1, KLK10, GLUL, RAB11FIP1, CSTA, CD1E, KLF4, CD163, DSG3, ADAMTS1, HBD,
PPP2R5A, TXNIP, TMPRSS2, SPON2, GPNMB, GADD45B, HSBP1, UGCG, TCF7L2, PLEKHF2, CDK5R1, SELENBP1, CDH1, RHOH, GATA6, PSAP, WSB1, GOLIM4, PI3, IER3, KRT14, DSP, CXCL14, ABI1, KRT6A,
ETS2, SOX4, F11R, CA1, CA12, RUBCNL, HAPLN1, PDE2A, DUSP2, ATF3, COL3A1, SLC11A2, CYP2A6, S100A8, BHLHE40, SPRR1B, WT1, BCL2A1, ADA, RGS2, ADM, ACP5, SLC6A8, KRT5, CCL18,
MKRN1, PKP1, KRT23, TFF3, BCL11A, ZFP36, TP53BP2, HMG20B, TSC22D3, IGFBP3, WIF1, S100A9, CD9, LGALS3, SPRR1A, A2M, SHROOM2, ENPP2, KRT16, ALDOC, MMP9, GJA1, GPR88, PPBP, SCGB1A1,
DHCR24, GUCY1A1, GDI1, EGR1, MAP2K3, KLF6, POLR1D, SERPING1, XIST, S100A14, TSPAN13, LDB2, NDRG1, NTS, MALL, KLF10, CALD1, C1QA, NPR3, MAGEA3, CLDN5, CA2, RYBP, MAGEA6, SUB1,
CXADR

Down-regulated or lower (107):
- ABCA1 (ATP binding cassette subfamily A member 1)
- ABCB6 (ATP binding cassette subfamily B member 6 (LAN blood group))
- ABCC3 (ATP binding cassette subfamily C member 3)
- ACAT2 (acetyl-CoA acetyltransferase 2)
- ACTG2 (actin gamma 2, smooth muscle)
- AGR2 (anterior gradient 2, protein disulphide isomerase family member)
- AHR (aryl hydrocarbon receptor)
- AKR1B1 (aldo-keto reductase family 1 member B)
- AOPEP (aminopeptidase O (putative))
- ASAP1 (ArfGAP with SH3 domain, ankyrin repeat and PH domain 1)
- AURKB (aurora kinase B)
- BAG2 (BAG cochaperone 2)
- BASP1 (brain abundant membrane attached signal protein 1)
- BAZ1A (bromodomain adjacent to zinc finger domain 1A)
- BEX3 (brain expressed X-linked 3)
- BRCA1 (BRCA1 DNA repair associated)
- CACNA1A (calcium voltage-gated channel subunit alpha1 A)
- CBR3 (carbonyl reductase 3)
- CBX5 (chromobox 5)
- CCDC90B (coiled-coil domain containing 90B)
- CHMP6 (charged multivesicular body protein 6)
- CP (ceruloplasmin)
- CRK (CRK proto-oncogene, adaptor protein)
- CSGALNACT1 (chondroitin sulfate N-acetylgalactosaminyltransferase 1)
- DDX60 (DExD/H-box helicase 60)
- DHFR (dihydrofolate reductase)
- DKK1 (dickkopf Wnt signaling pathway inhibitor 1)
- DKK3 (dickkopf Wnt signaling pathway inhibitor 3)
- DMD (dystrophin)
- EIF2AK2 (eukaryotic translation initiation factor 2 alpha kinase 2)
- FADS1 (fatty acid desaturase 1)
- GAS1 (growth arrest specific 1)
- GATM (glycine amidinotransferase)
- GSTM3 (glutathione S-transferase mu 3)
- HDAC6 (histone deacetylase 6)
- HERC5 (HECT and RLD domain containing E3 ubiquitin protein ligase 5)
- IFI44 (interferon induced protein 44)
- IFI44L (interferon induced protein 44 like)
- IFIT1 (interferon induced protein with tetratricopeptide repeats 1)
- IFRD2 (interferon related developmental regulator 2)
- IGFBP4 (insulin like growth factor binding protein 4)
- IRS2 (insulin receptor substrate 2)
- ISG15 (ISG15 ubiquitin like modifier)
- KCNJ16 (potassium inwardly rectifying channel subfamily J member 16)
- KIF2C (kinesin family member 2C)
- KRT7 (keratin 7)
- KYNU (kynureninase)
- LSM5 (LSM5 homolog, U6 small nuclear RNA and mRNA degradation associated)
- MATN2 (matrilin 2)
- MCM3 (minichromosome maintenance complex component 3)
- MCM7 (minichromosome maintenance complex component 7)
- MGP (matrix Gla protein)
- MRPL12 (mitochondrial ribosomal protein L12)
- MRPS16 (mitochondrial ribosomal protein S16)
- MSLN (mesothelin)
- MYOF (myoferlin)
- NACC2 (NACC family member 2)
- NAV2 (neuron navigator 2)
- NCAM1 (neural cell adhesion molecule 1)
- NDUFAF3 (NADH:ubiquinone oxidoreductase complex assembly factor 3)
- NID2 (nidogen 2)
- NT5E (5'-nucleotidase ecto)
- OAS1 (2'-5'-oligoadenylate synthetase 1)
- OAS3 (2'-5'-oligoadenylate synthetase 3)
- ORAI3 (ORAI calcium release-activated calcium modulator 3)
- ORMDL2 (ORMDL sphingolipid biosynthesis regulator 2)
- PCSK1N (proprotein convertase subtilisin/kexin type 1 inhibitor)
- PEG10 (paternally expressed 10)
- PFKP (phosphofructokinase, platelet)
- PNMA2 (PNMA family member 2)
- PPP2R3C (protein phosphatase 2 regulatory subunit B''gamma)
- PPP3CA (protein phosphatase 3 catalytic subunit alpha)
- PSCA (prostate stem cell antigen)
- PSRC1 (proline and serine rich coiled-coil 1)
- PTGES (prostaglandin E synthase)
- PTP4A1 (protein tyrosine phosphatase 4A1)
- PVALB (parvalbumin)
- RASSF4 (Ras association domain family member 4)
- RHOBTB3 (Rho related BTB domain containing 3)
- RNASEH2A (ribonuclease H2 subunit A)
- RPS11 (ribosomal protein S11)
- RWDD2B (RWD domain containing 2B)
- RXYLT1 (ribitol xylosyltransferase 1)
- S100A11 (S100 calcium binding protein A11)
- S100P (S100 calcium binding protein P)
- SGCE (sarcoglycan epsilon)
- SLC2A10 (solute carrier family 2 member 10)
- SLC37A4 (solute carrier family 37 member 4)
- SLC38A1 (solute carrier family 38 member 1)
- SMARCA1 (SNF2 related chromatin remodeling ATPase 1)
- SMC4 (structural maintenance of chromosomes 4)
- SNAP25 (synaptosome associated protein 25)
- SPP1 (secreted phosphoprotein 1)
- SRPX (sushi repeat containing protein X-linked)
- TCIM (transcriptional and immune response regulator)
- TFPI2 (tissue factor pathway inhibitor 2)
- TOR1A (torsin family 1 member A)
- TP53 (tumor protein p53)
- TPCN1 (two pore segment channel 1)
- TRIP6 (thyroid hormone receptor interactor 6)
- TSPAN8 (tetraspanin 8)
- TSPYL5 (TSPY like 5)
- TUBB6 (tubulin beta 6 class V)
- UCHL1 (ubiquitin C-terminal hydrolase L1)
- UCP2 (uncoupling protein 2)
- ZIC1 (Zic family zinc finger 1)
- ZWINT (ZW10 interacting kinetochore protein)

Gene set: LJP005 MDAMB231 24H-AS-601245-1.11
